Male Female Adult Using GSE93380 1
Mus musculus, Enrichr library RNAseq Automatic GEO Signatures Mouse

Study: GSE93380
Set type: genes differentially expressed between conditions of a GEO RNA-seq study

Up-regulated or higher (250):
2010003K11Rik, Aadat, Abcb10, Abcg2, Abhd5, Acsf2, Acsl1, Adarb2, Adgrv1, Adh4, Adh6-ps1, Adora1, Ak4, Alas2, Aldoc, Amacr, Aox1, Aox3, Apoa1, Apoc2, Arl6ip1, Arsa, Arsg, Asns, Atrnl1,
B3galt1, BC048546, Bmp4, Bok, Brap, C1ra, C1s1, C4bp, C6, C8a, C8b, C9, Capn8, Carmil1, Cblc, Ces1e, Ces1f, Ces2c, Ces3a, Ces3b, Ces4a, Chpt1, Cib3, Clec2h, Clu,
Col27a1, Col4a2, Col5a3, Comt, Cpsf4l, Creb3l3, Creld1, Csad, Cspg5, Scp2, Cxcl14, Cyp2c67, Cyp2d40, Cyp2d9, Cyp2f2, Cyp2j9, Cyp2u1, Cyp3a11, Cyp4a12a, Cyp4a12b, Cyp4a30-ps, Cyp4v3, Cyp7b1, Cyp8b1, Dbp,
Ddx3y, Deptor, Dnajc12, Dpy19l1, Dpy19l3, Egfr, Eif2s3y, Eif4ebp3, Elovl3, Enpp2, Enpp3, Enpp6, Epb41l4b, Ephx1, Ephx2, Etfbkmt, F2r, Fam47e, Fbxo21, Fkbp11, Fmn2, Fmo5, Gabrq, Gapdhrt, Gde1,
Gfra1, Glo1, Glrx, Glyat, Gm18635, Gm8893, Gna12, Grhpr, Gse1, Gstm3, Gstp1, Gstp2, Gys2, H6pd, Hao1, Haus4, Hba-a2, Hc, Hsd17b12, Hsd3b2, Hsd3b5, Ikbkg, Il1r1, Il1rap, Kdm5d,
Keg1, Klhdc7a, Klhl2, Lactb, Lama3, Lap3, Ldah, Ldhd, Lonp2, Lpl, Mas1, Mcm10, Mettl26, Mgst1, Mindy3, Mn1, Mtrnr2l7, Mug1, Mug3-ps, Mug7-ps, Mup-ps18, Mup-ps19, Mup10, Mup11, Mup12,
Mup13, Mup14, Mup17, Mup19, Mup2, Mup20, Mup21, Mup3, Mup15, Mup4, Mup5, Mup6, Mup7, Mup8, Mup9, Myef2, Nat8, Nat8f2, Nat8f5, Nlrp12, Nme2, Nox4, Nudt7, Nuggc, Obp2a, Ociad2,
Omd, Paqr7, Pard3b, Pdilt, Pgp, Phospho1, Phyh, Pitx3, Pkdrej, Pnpla7, Prkd3, Prpsap1, Ptma, Rarres1, Rassf3, Rbbp4, Retsat, Scara5, Sdr16c5, Sel1l3, Selenbp2, Serinc2, Serpina11, Serpina12, Serpina1a,
Serpina1d, Serpina3c, Serpina3k, Serpina5, Slc12a4, Slc15a5, Slc17a8, Slc22a28, Slc22a30, Mup1, Slc25a33, Slc35d1, Slc35e3, Slc49a4, Slco1a1, Snap47, Srd5a1, Stbd1, Strbp, Styk1, Susd4, Tcaim, Tdo2, Tff3, Tmc7,
Tram2, Trip4, Tspan33, Tspan4, Ttc39c, Ugt2b1, Ugt2b35, Ugt2b36, Ugt2b38, Ugt2b5, Usp10, Usp2, Uty, Vcl, Vmp1, Wbp1, Wee1, Whamm, Wipi1, Xkr9, Zbtb20, Zfp141, Zfp445, Zfp687

Down-regulated or lower (250):
9030619P08Rik, A1bg, Abcd2, Abhd2, Acnat2, Acot2, Acot3, Acot4, Acss3, Actg1, Adh1, Afm, Agt, Agtr1a, Agxt, Akr1c20, Akr1d1, Alb, Aldh1b1, Aldh3a2, Aldh3b3, Amdhd1, Amigo2, Angptl3, Ankrd55,
Anxa6, Ar, Arhgef19, Arrdc4, Ass1, Atp6v0d2, BC029214, BC089597, Bche, Bgn, Bltp3b, Bnip5, Btd, C030005K15Rik, Cables1, Camk1d, Cavin2, Cbr1, Cbs, Ccnd1, Cd1d1, Cdx4, Ces1b, Ces1c, Chic1,
Cmbl, Cntn1, Col14a1, Colec10, Crls1, Cth, Ctsc, Cux2, Cyp17a1, Cyp2a22, Cyp2a4, Cyp2b10, Cyp2b13, Cyp2b27-ps, Cyp2b9, Cyp2c37, Cyp2c38, Cyp2c39, Cyp2c40, Cyp2c50, Cyp2c54, Cyp2c68, Cyp2c69, Cyp2g1, Cyp39a1,
Cyp3a16, Cyp3a41a, Cyp3a41b, Cyp3a44, Cyp3a63-ps, Cyp46a1, Cyp4a10, Dapk1, Dct, Ddah1, Dhrs7, Dhrs7l, Dock7, Dqx1, Echdc3, Eci3, Ecm1, Ehhadh, Eif2s3x, Emp2, Enpep, Enpp1, Esr1, Evc, Fbxl21,
Fmo1, Fmo2, Fmo3, Fmo4, Fut8, Gabbr2, Gin1, Gls2, Gm17205, Gm26992, Gm29920, Gm42718, Gm45225, Gm7463, Got1, Gstt1, Gstt3, Gypc, H2-Q1, H3c14, Hacl1, Hamp, Hamp2, Hao2, Hexb,
Hgfac, Hpd, Hycc1, Idh2, Ifit3, Igfbp1, Igfbp3, Ildr2, Kcnq3, Klhl13, Lacc1, Lect2, Lhpp, Lipa, Lipc, Lratd2, Lrtm1, Ly6e, Maob, Mat1a, Mbl2, Mgst3, Mmd2, Mme, Mmp14,
Mpc1, Mrpl48, Mup-ps10, Mup-ps12, Mup-ps13, Mup-ps14, Nat8f7, Ncald, Ncmap, Nipal1, Notum, Npc2, Nqo1, Nrn1, Nrp2, Nt5e, Ntrk2, Oat, Orc3, Papss2, Pbx1, Pcp4l1, Pcsk5, Pdlim1, Phkg1,
Pla1a, Pon1, Prlr, Prom1, Prom2, Psen2, Ptgds, Ptger3, Ptpn9, Rcan2, Rdh9, Reln, Rfx4, Rgn, Rida, Rsph4a, Rtn4, Sall1, Cd36, Sdc1, Selenok-ps7, Sema4a, Sepsecs, Serpina6, Serpinb1a,
Sh2d4a, Ski, Slc13a3, Slc16a5, Slc16a7, Slc17a4, Slc22a26, Slc22a27, Slc25a21, Slc29a1, Slc3a2, Slc47a1, Slc6a12, Slco1a4, Smoc1, Sned1, Snx12, Spp2, Spred1, Sqor, Src, Srgap3, Stra6l, Sult1a1, Sult1c2,
Sult1d1, Sult2a1, Sult2a2, Sult2a5, Sult2a6, Sult3a1, Sult3a2, Suox, Sybu, Tapbp, Tcn2, Tm4sf4, Tm6sf2, Tmem98, Trim24, Ttc39b, Ugt1a1, Ugt1a5, Uroc1, Vldlr, Vps50, Zap70, Zbed4-ps1, Zfp292, Zfp773
